Organism: Homo sapiens
Source: Enrichr library LINCS L1000 Chem Pert
Set type: genes differentially expressed after treatment with a drug or compound
Resource: https://clue.io/

Up-regulated or higher (49):
RPL37A, DKK1, CLEC11A, COL13A1, NRCAM, RBP1, TNFAIP6, POSTN, TGFB3, RPL38, SRSF5, SLC26A2, SQOR, KRT19, IDO1, CES1, FRS2, SOBP, CHI3L1, OPHN1, CADM1, MFAP3L, BEX1, CAMK2N1, CTSG,
MAFF, ASS1, F3, FOXN3, STC2, NXT2, HDAC9, IL6R, PEG3, ME2, MSL1, HS2ST1, RASGRP1, TRIM2, WEE1, ALOX5AP, APOBEC3G, TMED10, LTBP1, IGFBP3, CYP26B1, TSPAN8, PECR, WNT5A

Down-regulated or lower (21):
- HMOX1 (heme oxygenase 1)
- CD24 (CD24 molecule)
- EPHA3 (EPH receptor A3)
- ZBTB18 (zinc finger and BTB domain containing 18)
- S100A7 (S100 calcium binding protein A7)
- CXCL12 (C-X-C motif chemokine ligand 12)
- YME1L1 (YME1 like 1 ATPase)
- IGHM (immunoglobulin heavy constant mu)
- TFF3 (trefoil factor 3)
- HOXC6 (homeobox C6)
- TENT4A (terminal nucleotidyltransferase 4A)
- IPO13 (importin 13)
- TCTN1 (tectonic family member 1)
- GRWD1 (glutamate rich WD repeat containing 1)
- CEP57 (centrosomal protein 57)
- DSE (dermatan sulfate epimerase)
- EIF4G1 (eukaryotic translation initiation factor 4 gamma 1)
- CYTL1 (cytokine like 1)
- POLG2 (DNA polymerase gamma 2, accessory subunit)
- PIN1 (peptidylprolyl cis/trans isomerase, NIMA-interacting 1)
- RHCG (Rh family C glycoprotein)

Gene set: LJP007 A375 24H-A66-10
